Notch2 KO mouse GSE45681 sample 2768
Mus musculus, Enrichr library Gene Perturbations from GEO

Study: GSE45681
Set type: genes differentially expressed after knockdown, knockout, mutation or overexpression of the named gene
Resource: http://www.ncbi.nlm.nih.gov/geo/

Up-regulated or higher (290):
Cd44 P2rx4 Sowahc Cfp Hexa Ly9 Ssr3 Eno1b Pdia3 Cd209a Atp6v1b2 Clec4e Cd63 Lgals3 Cxcl9 Ctsc Clec4a3 Slc49a4 Ucp2 Ifi203 Slamf9 BC028528 Apobec1 Itgam Ccl17
G6pdx Cers2 Sigmar1 Pitpna Hexb Cd300lg Glipr2 Ear12 Kcnn4 Cdkn1a Idh1 Daglb Tagln2 Sdc3 Cebpa Csrnp1 Akr1a1 Ear2 Plxna1 Cxcl16 Oxct1 Capns1 Fabp5 Trib1 Vim
Pilra Rps17 Tiam1 Cysltr1 Slfn2 Nrp2 Fxyd5 Tmem39a Cfh Mgl2 Clec4b1 Ehd1 Akt3 Cxcl10 Tnfaip3 H2-DMa Grn Sdf2l1 Nuak1 Dcstamp Esyt1 Marveld1 Ccr5 Sulf2 Clec12a
Tmem176a Rin3 Srp54c Cybb Sdc4 Bach2 Tnfsf9 Tubb6 Slc11a1 Alox5 Slc48a1 Xdh Pfkp Dapk1 Vat1 Mt2 Plp2 Plbd1 P2ry6 Crip1 Egr1 Pid1 Ifitm3 Olfm1 Cd209d
Il13ra1 Atp1b3 Rack1 Tmem176b Prkcd Spib Gpx1 Eno1 Pparg Axl Emp1 Socs3 Timp2 Myof Sod2 Ptafr Gda Abcc1 Naaa H2-L Aldh1a2 Cd36 Slamf8 Fcgrt Mt1
Hmox1 Cstb Dpep2 Cln6 Xylt1 Tmem50a Ets2 Got1 Lamp1 Lat2 App Aldoa Peds1 Nfkbia Tmem106a Gbp2 Cpt1a Atp1a3 Gm6402 Cxcl2 Tppp3 Samtor Plxnd1 Gvin1 Psap
Capg Wls Zyx Lipa Pnp2 Ccr2 Mcub Pla2g7 Canx Lgals3bp Rasa3 C1qb Gltp Tax1bp3 Rassf4 Emp3 Slc2a6 Sting1 Plxnb2 Ccl22 Msn Brk1 Arhgap26 Gvin4 Rftn1
Fcgr3 Cx3cr1 Rgs10 Fos Ifi30 Plpp2 Mcemp1 C3 Cd84 Ralgds Txn1 S100a1 Syngr2 Itga5 Dpysl2 AI504432 Egr2 Cd14 Fgfr1 Lyz1 Kctd12 Plxdc2 Cxcl13 Mfsd1 Naga
Lyz2 Fn1 Lrp1 Tram1 Pgd Cmtm3 Plin2 Marcksl1 Wfdc17 Ms4a6c Cd226 Ybx3 Ldlr Tnfrsf21 Lgals1 Rps27l Tmem59 Lpl Fcgr2b Tspo Klrb1b Abca9 Fcrl2 Csf1r Hsp90b1
Ear10 Mrc1 S100a10 Icam1 Anxa1 Anxa2 Aplp2 Arsb Ccl2 Mcl1 Tbxas1 Elmo2 Anxa4 Pltp Fcer1g Sema4a Serp1 Ccl9 Dock2 Ccl6 Tlr2 Lilrb4a Slc20a1 Hspa1b Clec10a
Prkx Hba-a1 Ifitm2 Cd48 Tspan3 Ccdc88a Plcb4 Nfkbib Serinc3 Wnt11 Ctsd Krtcap2 Asah1 Npc2 Fam177a Smpdl3a Ahnak Flna Mir692-1 F10 Tbc1d2b Zeb2 Nfkbiz Dab2 Cyp4f18
Colgalt1 Pvr Prdx1 Anxa5 Sdcbp Mpeg1 Lilrb4b Arrb1 Tnip3 Atp6v0a1 Ehd4 Ccl7 Ctss Pld3 Septin9

Down-regulated or lower (310):
A230020J21Rik, Abcb1a, Abcg3, Abhd6, Abl1, Abr, Acap1, Acot7, Acp5, Actn1, Actr1b, Adam19, Adam23, Adam8, Adgre1, Adgre5, Adgrg5, Adgrl3, Ahr, Antxr2, Anxa6, Ap1s3, Hap1, Apol7c, Arap2,
Arhgap6, Arhgef12, Asb2, B4galt6, Bach1, Bank1, Bcl11a, Bex3, Bpnt1, Btg1, Bzw2, Calm1, Card11, Carmil1, Cat, Ccl3, Ccl4, Ccl5, Ccr7, Cd22, Cd274, Cd300ld, Cd300lf, Cd4, Cd5,
Cd7, Cd82, Cd86, Cdon, Clec4a4, Clptm1, Cnot6l, Ctnnd2, Cyb561a3, Cyb5r3, Cyld, Cyp4f16, Cyp4f37, Cyria, Cytip, Dapp1, Dclre1c, Ddr1, Dennd3, Dennd4a, Dgat1, Dnase1l3, Dock10, Dock5, Dpp4,
Dscam, Dtx1, Dusp16, Elmo1, Eno3, Eprs1, Epsti1, Esam, Etv3, Fam234b, Ffar2, Fgd3, Fgl2, Flnb, Flvcr1, Fmnl1, Fnip1, Fyb1, Gabarapl1, Gabarapl2, Gbp8, Gdap10, Gdi2, Gfpt1, Ggta1,
Gla, Gm5150, Gosr2, Gpd2, Gpm6b, Gpr183, Gpr4, Grk3, H2-Eb2, H2-Oa, H2-Ob, H3c10, H3c11, H3c14, H3c2, H3c3, H3c6, H3c8, H4c12, H4c18, H4c2, Haus8, Havcr2, Hck, Hcls1,
Herpud1, Hes1, Hic1, Hps3, Hsd17b4, I830077J02Rik, Id2, Ifitm1, Il12rb2, Il1r2, Il21r, Il4ra, Ilf3, Impact, Irf4, Itga4, Itgal, Kit, Klrb1f, Klri1, Klri2, Kpna4, Kras, Lair1, Lcp2,
Lgmn, Lmnb1, Lncpint, Lpcat2, Lrba, Lrp8, Lrrk2, Lta4h, Ltb, Lyn, Lyst, Malat1, Malt1, Man1a, Man2b1, Map3k14, Map3k5, Mapk14, Marchf7, Marcks, Mdh2, Med21, Mgat4a, Mideas, Mink1,
Mmp12, Mreg, Mtpn, Mxd1, Mycbp2, Myo1b, Nabp1, Nampt, Ncf1, Ncf4, Ndst1, Nedd4, Nedd9, Neurl3, Nod1, Npl, Nr4a1, Nr4a2, Nr4a3, Nrbf2, Nsmaf, Nup210, Oas2, Or5v1b, Otulin,
P2ry10, Papolg, Parvg, Pcna, Peli1, Pglyrp1, Phc1, Pik3ap1, Pik3cb, Pik3cd, Pik3cg, Pik3r1, Pip4k2a, Plac8, Plk3, Plscr1, Plxnc1, Pnrc2, Ppp1r14a, Prkcb, Prss30, Ptpn22, Ptprc, Ptprj, Pxdc1,
Rab30, Rab8a, Rac2, Rap1a, Rapgef1, Rasgrp3, Rcan1, Rel, Rgs1, Rgs2, Rhob, Rhog, Ripk2, Rmrp, Rrad, Rras2, Rtn1, Runx3, S100a11, Sat1, Satb1, Scd2, Scimp, Sema7a, Serpinb6b,
Sesn2, Sesn3, Sh2d1b1, Sh3bp1, Siglecg, Slc12a2, Slc2a3, Slc38a1, Slc3a2, Slc41a1, Slc44a2, Slc46a3, Slc6a12, Smad4, Smad7, Snord57, Snx20, Sorl1, Sort1, Sp140, Sp140l2, Spi1, Spint1, Spns3, St14,
Stap1, Stat4, Stk17b, Stk38l, Ston2, Stra6l, Supt20, Tagap, Tagap1, Tamalin, Tasl2, Tbc1d4, Tbc1d9, Tbrg1, Tent5c, Tet2, Tgfbi, Tgm2, Themis2, Tmem131, Tmem131l, Tmem50b, Tnfsf14, Lcp1, Tpm4,
Traf4, Treml4, Tspan13, Ube2e2, Vps37b, Wdfy4, Wipf1, Wnk1, Zfp366, Zmiz2
